Organism: Homo sapiens
Source: Enrichr library LINCS L1000 Chem Pert
Set type: genes differentially expressed after treatment with a drug or compound
Resource: https://clue.io/

Up-regulated or higher (110):
- ABI2 (abl interactor 2)
- ACAA2 (acetyl-CoA acyltransferase 2)
- ADCY2 (adenylate cyclase 2)
- AICDA (activation induced cytidine deaminase)
- ANAPC5 (anaphase promoting complex subunit 5)
- ANGEL2 (angel homolog 2)
- APEH (acylaminoacyl-peptide hydrolase)
- ARHGAP33 (Rho GTPase activating protein 33)
- ARHGAP35 (Rho GTPase activating protein 35)
- ARHGEF3 (Rho guanine nucleotide exchange factor 3)
- ARL2BP (ARF like GTPase 2 binding protein)
- ARL4C (ARF like GTPase 4C)
- ASB4 (ankyrin repeat and SOCS box containing 4)
- ASRGL1 (asparaginase and isoaspartyl peptidase 1)
- ATP2A3 (ATPase sarcoplasmic/endoplasmic reticulum Ca2+ transporting 3)
- ATP8A1 (ATPase phospholipid transporting 8A1)
- B9D2 (B9 domain containing 2)
- BTF3P11 (basic transcription factor 3 pseudogene 11)
- C11orf71 (chromosome 11 open reading frame 71)
- C2CD5 (C2 calcium dependent domain containing 5)
- CACYBP (calcyclin binding protein)
- CASKIN2 (CASK interacting protein 2)
- CBLL1 (Cbl proto-oncogene like 1)
- CCDC91 (coiled-coil domain containing 91)
- CCL25 (C-C motif chemokine ligand 25)
- CD55 (CD55 molecule (Cromer blood group))
- CD81 (CD81 molecule)
- CDC14A (cell division cycle 14A)
- CDH3 (cadherin 3)
- CLN3 (CLN3 lysosomal/endosomal transmembrane protein, battenin)
- CLN8 (CLN8 transmembrane ER and ERGIC protein)
- CNOT3 (CCR4-NOT transcription complex subunit 3)
- COL1A1 (collagen type I alpha 1 chain)
- COL4A3 (collagen type IV alpha 3 chain)
- CORO1A (coronin 1A)
- CPSF7 (cleavage and polyadenylation specific factor 7)
- CRBN (cereblon)
- CREBBP (CREB binding lysine acetyltransferase)
- CSHL1 (chorionic somatomammotropin hormone like 1)
- CYP2W1 (cytochrome P450 family 2 subfamily W member 1)
- DCAF11 (DDB1 and CUL4 associated factor 11)
- DNAJC6 (DnaJ heat shock protein family (Hsp40) member C6)
- DNAJC9 (DnaJ heat shock protein family (Hsp40) member C9)
- DTL (denticleless E3 ubiquitin protein ligase adapter)
- EIF3K (eukaryotic translation initiation factor 3 subunit K)
- EIF3M (eukaryotic translation initiation factor 3 subunit M)
- EN1 (engrailed homeobox 1)
- EPRS1 (glutamyl-prolyl-tRNA synthetase 1)
- FOXI1 (forkhead box I1)
- FSTL3 (follistatin like 3)
- GLP2R (glucagon like peptide 2 receptor)
- GNAT1 (G protein subunit alpha transducin 1)
- GPC4 (glypican 4)
- GPD2 (glycerol-3-phosphate dehydrogenase 2)
- GUF1 (GTP binding elongation factor GUF1)
- HEMK1 (HemK methyltransferase 1, mitochondrial release factors N(5)-glutamine)
- HESX1 (HESX homeobox 1)
- HNRNPA3 (heterogeneous nuclear ribonucleoprotein A3)
- IFT81 (intraflagellar transport 81)
- IGFBP1 (insulin like growth factor binding protein 1)
- IL16 (interleukin 16)
- IRS4 (insulin receptor substrate 4)
- ITGB5 (integrin subunit beta 5)
- JUN (Jun proto-oncogene, AP-1 transcription factor subunit)
- KATNA1 (katanin catalytic subunit A1)
- KIAA0894
- KIF18B (kinesin family member 18B)
- KLF3-AS1 (KLF3 antisense RNA 1)
- LDB1 (LIM domain binding 1)
- LGALS4 (galectin 4)
- LILRB3 (leukocyte immunoglobulin like receptor B3)
- LMO4 (LIM domain only 4)
- LUM (lumican)
- MAPK1IP1L (mitogen-activated protein kinase 1 interacting protein 1 like)
- MATCAP2 (microtubule associated tyrosine carboxypeptidase 2)
- MELK (maternal embryonic leucine zipper kinase)
- MYO1F (myosin IF)
- NAV2 (neuron navigator 2)
- NPM1 (nucleophosmin 1)
- NRP1 (neuropilin 1)
- OAZ2 (ornithine decarboxylase antizyme 2)
- PPFIBP2 (PPFIB scaffold protein 2)
- PPIA (peptidylprolyl isomerase A)
- PPP1R17 (protein phosphatase 1 regulatory subunit 17)
- PRDM5 (PR/SET domain 5)
- PRPH (peripherin)
- PSMD2 (proteasome 26S subunit ubiquitin receptor, non-ATPase 2)
- PTGDR (prostaglandin D2 receptor)
- PTK2B (protein tyrosine kinase 2 beta)
- RECK (reversion inducing cysteine rich protein with kazal motifs)
- RFC5 (replication factor C subunit 5)
- SNCA (synuclein alpha)
- STUB1 (STIP1 homology and U-box containing protein 1)
- TAFAZZIN (tafazzin, phospholipid-lysophospholipid transacylase)
- TBC1D1 (TBC1 domain family member 1)
- TBC1D9B (TBC1 domain family member 9B)
- TCF12 (transcription factor 12)
- TP53BP1 (tumor protein p53 binding protein 1)
- TRAPPC3 (trafficking protein particle complex subunit 3)
- TRIM13 (tripartite motif containing 13)
- UBE2C (ubiquitin conjugating enzyme E2 C)
- UBR7 (ubiquitin protein ligase E3 component n-recognin 7)
- WASHC3 (WASH complex subunit 3)
- YIPF1 (Yip1 domain family member 1)
- ZNF586 (zinc finger protein 586)
- ZNF821 (zinc finger protein 821)
- ZSCAN18 (zinc finger and SCAN domain containing 18)
- ZSCAN2 (zinc finger and SCAN domain containing 2)
- ZSCAN5A (zinc finger and SCAN domain containing 5A)
- ZSWIM1 (zinc finger SWIM-type containing 1)

Down-regulated or lower (39):
CENPS, C2orf72, PLEKHH3, OXCT1, OPLAH, AKR1C1, IL1R1, ABCC3, ATP2B2, ATP8B2, ARHGAP35, HTATSF1, ANKRA2, TARBP1, NRXN3, ARHGAP15, DEGS1, ARFIP1, CD58, DKK3, PIN1, ADAT1, PIK3R3, HTR5A, NALF2,
CLPTM1, SHC1, EED, CDC40, HDGFL3, KCNQ3, IGFALS, CASP10, EID1, SATB1, CADM4, TLE1, EIF4EBP1, TCEA2

Set: CPC018 A549 24H-ch 55-10.0
